H2BK1
Homo sapiens, CM4AI KOLF21J CRISPRi Gene Perturbation Atlas, Harmonizome

Up-regulated genes (209):
AANAT, ACP4, ACSM5, ADAMTSL5, ADCY1, ADH1A, AIRE, ALAS2, ALDH1B1, ALX4, ANKRD62, ASPA, ATXN3, BAG5, BATF, BIN2, BLOC1S3, BSX, C1GALT1C1L, C1QTNF9, C2orf78, C5orf52, CBX8, CCDC120, CCDC90B,
CCR3, CD19, CD1C, CD27, CD8B, CFAP184, CFAP276, CHRNB3, CIMIP5, CLEC5A, CNTF, COL15A1, COL19A1, CPA4, CRTAM, CRYBB2, CT55, CYB5R3, DCUN1D3, DIAPH1, DLST, DLX3, DNAJB13, DNASE2B, DZIP1,
ELMO3, ENPP2, EPHB3, EPPIN, EXOC1L, F5, FABP4, FAM90A1, FAM90A12, FBLIM1, FBXO22, FGR, FHL1, FIBIN, FOXI2, FOXJ3, FXYD2, GALNT5, GBA3, GFRA3, GIMD1, GLOD5, GPAT3, GPR33, GPR6,
GREM2, HACD1, HAPLN2, HBM, HCRTR2, HLF, HLX, HMGCS2, HNF1A, HPGDS, HSPA1A, IGFL3, IL17REL, IL1RAP, IMP3, INHBC, INSYN1, IRX1, KCNAB1, KCNE1, KHDC1L, KIF12, KRTAP21-2, LCN8, LDB3,
LMX1A, LRRC49, LRRIQ3, LTV1, LYRM2, MAPKAPK5, MC5R, MEIKIN, MGAT4D, MISP, MNX1, MORC1, MT1E, MYH15, NFATC2IP, NMI, NMUR1, NMUR2, NUCB1, OR51I1, OTC, OTOF, OVCH1, P2RX6, PABPC1L2B,
PAPLN, PCDHA2, PCDHAC2, PCDHGB5, PDE7B, PDYN, PEX2, PGAP1, PGC, PHF24, PIGR, PLEKHN1, PNMA5, POMT2, PRELP, PROC, PROP1, PRR29, PRSS51, PTGFR, PTP4A1, PTPN22, RBM15B, RBMXL3, RBX1,
RCAN2, RERGL, RFC2, RFPL3, RIMBP2, RNF148, RSAD2, RTL6, SEC23IP, SEPTIN12, SERPINB3, SERTAD3, SGPP1, SLC13A1, SLC22A8, SLC25A52, SLC5A7, SLC6A20, SNUPN, SOX21, SPHKAP, SPMIP9, SRL, SSMEM1, SSUH2,
STAP1, STMN4, STX19, SULT6B1, SYCP2, TAFA2, TBC1D28, THEM5, TMEM176B, TMPRSS6, TNFSF4, TREML1, TRPC5OS, TRPM5, TSR1, TTR, TUBA3D, UROC1, USH1G, VAX2, VGLL4, VSIR, VWA8, VWC2L, WDCP,
WDR72, ZAP70, ZG16, ZIC4, ZNF334, ZNF551, ZNF593OS, ZNF618, ZNF763
